# PTK7 knockdown 96h PC3

Organism: Homo sapiens
Source: Enrichr library L1000 Kinase and GPCR Perturbations
Set type: genes differentially expressed after knockdown, knockout, mutation or overexpression of the named gene
Resource: https://clue.io/

Up-regulated or higher (300):
A1CF, A4GNT, AARS1, ABL1, ACAA1, ACVR1B, ADCY9, ADGRG3, ADRA1D, AGFG1, AICDA, AKAP6, ALDH1B1, ALDOB, APBB1, APPL1, ARHGEF15, ARHGEF3, ARMH3, ASCL1, ASMTL-AS1, ATG3, ATXN7, B3GALT1, BAIAP3,
BARX1, BCKDK, BET1, BLCAP, BMP10, BPI, BTBD8, BZW2, C1QL1, CACNA1G, CACNG1, CAMKK2, CANT1, CASP10, CBLB, CBX8, CCDC134, CCDC9, CD80, CD93, CDH18, CDIP1, CDK2AP2, CDX2, CEACAM3,
CEACAM4, CELF3, CEP41, CFAP46, CLTB, CMKLR1, COL18A1, COL8A1, CORO1A, CRYBA1, CRYBG2, CSH2, CSN3, CXCL2, CYLC2, CYP2C9, CYP46A1, CYRIB, CYTH2, DDB1, DDX23, DDX27, DECR2, DGCR2, DGKQ,
DLGAP1, DMWD, DOP1B, DRD2, DRD5, DSTN, EEA1, EIF3J, ELL, ELSPBP1, EPB41L4A-DT, ERCC1, ESRRB, ETV2, FBXW4P1, FGD2, FMO5, FOXC2, FOXJ1, FSCN2, FTL, GABRA6, GAGE1, GARNL3, GAST,
GBX1, GFOD2, GH1, GHRHR, GP9, GPR12, GPR176, GPR75, GRIK3, GRIN2B, GRIN2D, GRM2, GRM8, GSDMB, GTPBP1, H1-1, H2AC4, H3C8, H4C7, HCG9, HEXA, HOXA5, HRH3, HS1BP3, HTR1A,
HTR4, IFT122, IGFBP2, IL17A, ILF3, IST1, KCNV1, KDM8, KIAA0753, KIAA1661, KIR2DS3, KLK13, LAMA1, LILRA5, LOC100130331, LOC100130741, LOC100131532, LRP2BP, LZTS1, MAFK, MAGEB4, MAGEC3, MAP2K5, MAP2K7, MAP3K6,
MAPK7, MAPK9, MAPKAPK5, MASP1, MAU2, MC2R, MCF2, MED25, MEGF9, MFHAS1, MGA, MGAT1, MIA2, MIEF1, MOGAT2, MOS, MTMR8, MYO10, MYO1F, MYO7B, MYOD1, NAGK, NAV2, NCSTN, NDUFAF5,
NEBL, NEK11, NEU3, NEUROD2, NFATC1, NFKB2, NIPBL, NKX2-5, NOC3L, NOL3, NOTCH1, NPHP1, NPHP4, NPY2R, NR6A1, NUBP2, NUDT7, OBSCN, OMG, OPRD1, OR11A1, OR1G1, OR2F2, OTOF, P2RY4,
PADI1, PCDHGA11, PCSK2, PGBD5, PISD, PLSCR1, POFUT2, POLRMT, PPIL6, PPIP5K1, PPP1R37, PPY2P, PRAMEF10, PRDM13, PROC, PRRG2, PSG2, PTGIR, PTPRJ, PVR, RACK1, RAPGEF4, RBM12B-AS1, REEP2, RFX1,
RFX2, RGS9, RHBDL1, RIMBP2, RIPK4, RNF40, RPGR, SAMD4B, SAP30BP, SARDH, SCN8A, SEC13, SERPINE1, SHFL, SIRT7, SIX2, SKIL, SLC17A2, SLC1A7, SLC28A2, SLC2A9, SLC39A14, SLC4A5, SLIT1, SMIM2,
SNX1, SOX4, SPAM1, SPATA1, SPP1, SPPL2B, SSUH2, ST8SIA3, STX2, SV2A, SYDE1, SYT2, TAAR3P, TAFAZZIN, TAOK2, TARS1, TBX6, TECTA, THRA, TIMP2, TM4SF5, TMEM161A, TMPRSS6, TOX4, TP53I11,
TRABD, TRAPPC6A, TRAPPC9, TRIP10, TRPC3, TRPM1, TTC38, TUBB7P, UCN, ULK2, UNKL, UTP25, VCAM1, VIL1, WLS, WRNIP1, ZBTB7A, ZFP36, ZMAT5, ZNF155, ZNF667, ZNF668, ZNF695, ZNF768, ZNF771

Down-regulated or lower (300):
DENND4B, RABL3, NUP43, TRPC5, LBR, SMARCA2, FUBP1, H4C2, GPR20, HAT1, KANK2, KRT84, HSD17B3, SRRM1, EIF4B, MAP3K9, ACRV1, SDHB, CLK4, LOC100128640, TIMELESS, BORCS8, ELOA2, GART, BRIP1,
PAN2, MCPH1, VAV1, KIF5A, KIF15, CHTOP, USP32, ODAM, KDM4C, MAMLD1, SNRNP27, CEP350, KRT3, PGAM2, ETFB, ADAM22, ZNF552, ASCC3, IFNA17, ASTN1, MYLK, MTDH, GJB3, EIF2B1, DNTTIP2,
LLGL1, SAP18, ERLIN2, MCTP2, GGA1, HIP1R, CYSLTR1, SLC4A10, LAMTOR2, PAQR6, HAUS5, RNMT, ORC5, KBTBD4, ADRA1A, HSP90AA1, C16orf95, GMCL1, UCHL5, NCS1, REV1, ROPN1B, UNC45A, DCAF1, FASTK,
SMG6, ENTPD2, TLK2, TNFRSF21, TBC1D8, SNHG20, CAPN11, PUF60, SLC1A5, BRCA1, BECN1, CYCS, PIGC, PRC1, PHTF1, RABIF, HYAL3, LIAS, EXOC1, INPP4A, OTOR, SCAND2P, IGHG1, PFKFB2, EXOSC9,
FANCI, MCM2, GABARAPL3, PARP1, TM2D1, ZNF493, OR3A1, SLC19A1, OR7C1, CDK4, PPM1G, MRPS16, ANKS1B, CYP20A1, MATR3, CNTN1, ZNF613, IARS2, PTPA, SOCS3, HSPA4L, H4C6, NAA80, ACSBG1, CEP76,
FAM162A, HSPA8, SLC39A9, PIP5K1A, MTIF2, TBC1D19, GDAP2, TEX12, PTPRS, CAB39, HSPB1, UBXN4, RPP30, MORC3, VHL, MAPK1IP1L, TNXB, PDK1, TAF6L, DEPTOR, LYRM1, PSMB1, SRP9, MGC13053, TRAPPC14,
SOS2, ZKSCAN1, GUCA1B, BUB1, RBBP5, PIK3C3, DDX42, DRD3, DHODH, CBL, PTPRA, ITGB5, GLG1, ZNF280B, PCNA, BTD, TBC1D22B, KIF20B, SNRPE, DDX46, VPS13B, KDM5B, SMAD6, RAB28, DDX43,
IGKV1D-8, PARD6B, NACA, RPL3, AFDN, POLA1, SMC1A, HNRNPA0, HEYL, NUMA1, ZNF510, KCNH6, SOSTDC1, WDR37, FNBP4, SS18L1, GABRA3, CD8B, PTTG1, LOC282997, HLCS, RFC5, CACNB2, ATG4B, RPS24,
DZIP3, THOC1, POLDIP3, OPA3, RAD17, LPAR3, STAM2, PINK1, NAV3, CDC6, TCP11, BIRC5, TSC22D2, CYP26B1, PRKACG, CRYGC, AKAP3, GTF2F2, ATP2B4, OR7A10, KIF13A, FOXD2, SRSF2, DICER1, MOSPD3,
HS3ST1, NCOA4, TUBG2, UNC5B, KCNQ3, TMEM242, N4BP2L2, UBE2H, TCL6, SCN9A, CDT1, MTMR10, RPL23AP53, TOR1AIP1, SAMD14, MCM3, BFSP2, MTCL2, FOXRED2, GNPDA1, SLC12A1, GIN1, KRTAP1-3, POM121, KRT37,
STAT2, HTR7P1, SLC9A7, APIP, CDH20, DCAKD, DHX29, CDC45, LSG1, SLF2, AANAT, MEOX2, RPS3, BAZ2B, ZNF157, DHFR, JAM3, NDC80, EXOSC2, ANO1, KANK3, ZBTB25, PIN1, SLC25A31, PPIG,
SSR1, HADH, CTF1, CLCC1, SERP1, ZDHHC17, PXDN, WDR33, NUCKS1, AGBL3, TGIF2, FBXO41, SLC30A4, NUDCD3, LPAL2, TOP6BL, MBL1P, EP400, FLT3LG, PPP2R5A, PER2, TCEAL1, PPP2R3A, KRTAP4-7, ARHGAP22
